Gene list: PLSCR1
Organism: Homo sapiens
Source: Harmonizome dataset CM4AI KOLF21J CRISPRi Gene Perturbation Atlas
Set type: gene perturbation
Association: gene-gene perturbation associations by differential expression of gene A following perturbation of gene B
Measurement: gene expression by RNA-seq
phospholipid scramblase 1.  (NCBI Entrez Gene Database, 5359)

Increased expression (219):
SLC5A1, C8orf48, SLC25A41, EPB42, C6orf58, SSTR3, SPRR1B, TPSD1, ABCG5, OR10A5, HORMAD1, OR2A42, SLC26A1, SCN2B, OR8A1, PLIN1, SPINK6, NANOS2, TSGA13, CD163, DEFB124, KHDC3L, ANKK1, TPRX1, BTBD19,
MS4A6A, OR5A2, WFDC11, PITX1, IRX5, MS4A10, PRR22, LOC105378220, ASGR2, LGI1, PNOC, NPIPA8, MISP, PTK6, KRT77, IL2RA, TAS2R19, GPD1, NAPSA, LOC107986837, ROPN1B, ACER1, TCERG1L, TMIGD1, SRGN,
SPRR2F, SMPX, C15orf62, GBP2, GBP6, GNGT2, TEKTL1, TMSB15C, PNMA6E, CIMAP1D, C20orf204, TEX13D, TEX13C, IRAG2, GATA3, IL7R, C6, OR2A7, FAM153A, SLC22A11, COL19A1, SIX6, TMEM212, LAPTM5, FAM90A26,
RS1, OR10AD1, FOXD1, MYOC, GLP2R, MIA, GZMM, CATSPER1, CKM, BBS5, PCDHB16, LY86, TAT, OR9A4, S100A12, MAMDC4, ADGRA1, LRRC15, SAMD7, GAGE10, TH, CCL25, GAL3ST2, AGAP2, TFAP2A,
PLA2G12B, RPA4, SIGLEC11, CRYBB3, CXCR6, CXCR2, ISLR, ALOXE3, HRCT1, C20orf144, TEX12, NUPR1, CD5L, KLK5, TDRD12, SLC6A17, SPATA9, GOLGA6C, KAZALD1, LENEP, CYP2A6, OR9Q1, SPHKAP, MYLK2, ALDH3A1,
OR13G1, GALNT15, CAPSL, TYR, KCNA1, MAPK8IP2, CLCNKB, PTPN7, ADAM18, CYP3A43, INSM2, SLX1B, SHISA3, STOML3, EIF4E1B, COL22A1, CSF1R, NTN5, SYNGR4, CTSF, FOSB, LMX1B, IDI2, SLC38A8, MOS,
KCNJ15, ANXA8L1, STMND1, PLGLB2, NUTM2F, ZNF471, RABEP2, MROH6, ARG1, MOGAT3, KCNK2, CLDN5, GGCT, AKAP11, TTC8, PELI1, ITPK1, GALNT18, TTC29, CPSF2, HMGCLL1, SPMIP11, KLF4, SLC51B, ZBED11,
TENT5A, PPP1R21, AMD1, BRD10, GLMN, PTPRQ, TSPAN31, CXCL16, SUB1, SELENOP, ZNF90, RBM17, SLC22A16, GREP1, FOXJ2, ATP13A1, RAB11FIP5, ATP8B4, TGFB3, LTC4S, FCGR2A, ASB14, WRN, ARHGAP29, SYN2,
VGF, MYLK3, PINLYP, DYRK3, EIF2D, DUSP18, CARNMT1, TSFM, ZFP36L1, TCEAL5, ATF4, GFRA2, MAP4K1, GTF2H2C, PBLD, CYRIB, EIF4ENIF1, SUMO1, PNPLA7

Decreased expression (103):
- SPMIP2 (sperm microtubule inner protein 2)
- VSTM2A (V-set and transmembrane domain containing 2A)
- SLC15A5 (solute carrier family 15 member 5)
- LILRB3 (leukocyte immunoglobulin like receptor B3)
- TUBB1 (tubulin beta 1 class VI)
- FAM86B2 (family with sequence similarity 86 member B2)
- TRIM72 (tripartite motif containing 72)
- GUCY2D (guanylate cyclase 2D, retinal)
- GNAT1 (G protein subunit alpha transducin 1)
- KCNE2 (potassium voltage-gated channel subfamily E regulatory subunit 2)
- ATOH7 (atonal bHLH transcription factor 7)
- ITGB1BP2 (integrin subunit beta 1 binding protein 2)
- LPO (lactoperoxidase)
- ANKRD2 (ankyrin repeat domain 2)
- BCAS1 (brain enriched myelin associated protein 1)
- DUSP10 (dual specificity phosphatase 10)
- SH2D7 (SH2 domain containing 7)
- CCDC194 (coiled-coil domain containing 194)
- SMIM45 (small integral membrane protein 45)
- LARGE1 (LARGE xylosyl- and glucuronyltransferase 1)
- TMEM131L (transmembrane 131 like)
- STX11 (syntaxin 11)
- C9orf43 (chromosome 9 open reading frame 43)
- FOXN4 (forkhead box N4)
- KCNAB3 (potassium voltage-gated channel subfamily A regulatory beta subunit 3)
- CCR6 (C-C motif chemokine receptor 6)
- PRB3 (proline rich protein BstNI subfamily 3)
- ACTL10 (actin like 10)
- SIX1 (SIX homeobox 1)
- CD200R1L (CD200 receptor 1 like)
- MYRF (myelin regulatory factor)
- EPN3 (epsin 3)
- SCN3B (sodium voltage-gated channel beta subunit 3)
- SLC14A1 (solute carrier family 14 member 1 (Kidd blood group))
- LCN2 (lipocalin 2)
- AQP4 (aquaporin 4)
- MAP3K19 (mitogen-activated protein kinase kinase kinase 19)
- GABRR1 (gamma-aminobutyric acid type A receptor subunit rho1)
- ZNF703 (zinc finger protein 703)
- LHX5 (LIM homeobox 5)
- PLSCR1 (phospholipid scramblase 1)
- CIROZ (ciliated left-right organizer protein containing ZP-N domains)
- C1orf105 (chromosome 1 open reading frame 105)
- EVI2A (ecotropic viral integration site 2A)
- GBX2 (gastrulation brain homeobox 2)
- CTF1 (cardiotrophin 1)
- ZNF625 (zinc finger protein 625)
- MRO (maestro)
- LYPD1 (LY6/PLAUR domain containing 1)
- RIPOR3 (RIPOR family member 3)
- CPSF4 (cleavage and polyadenylation specific factor 4)
- RASA2 (RAS p21 protein activator 2)
- CRIM1 (cysteine rich transmembrane BMP regulator 1)
- CUL1 (cullin 1)
- SNX15 (sorting nexin 15)
- ATP5PB (ATP synthase peripheral stalk-membrane subunit b)
- MTCH2 (mitochondrial carrier 2)
- ITM2C (integral membrane protein 2C)
- PNLIPRP2 (pancreatic lipase related protein 2 (gene/pseudogene))
- SLC35F3 (solute carrier family 35 member F3)
- DCTN5 (dynactin subunit 5)
- ZNF800 (zinc finger protein 800)
- KLHL6 (kelch like family member 6)
- P2RX3 (purinergic receptor P2X 3)
- ZNF710 (zinc finger protein 710)
- KLHL34 (kelch like family member 34)
- ADAMTSL2 (ADAMTS like 2)
- SEPTIN4 (septin 4)
- NR5A2 (nuclear receptor subfamily 5 group A member 2)
- C6orf52 (chromosome 6 open reading frame 52)
- RNF128 (ring finger protein 128)
- PCDH18 (protocadherin 18)
- FGFR1 (fibroblast growth factor receptor 1)
- GPRC5C (G protein-coupled receptor class C group 5 member C)
- DENND6B (DENN domain containing 6B)
- HSD17B7 (hydroxysteroid 17-beta dehydrogenase 7)
- C11orf86 (chromosome 11 open reading frame 86)
- KPNA7 (karyopherin subunit alpha 7)
- PUM1 (pumilio RNA binding family member 1)
- DOP1B (DOP1 leucine zipper like protein B)
- RPL15 (ribosomal protein L15)
- ZNFX1 (zinc finger NFX1-type containing 1)
- UQCC4 (ubiquinol-cytochrome c reductase complex assembly factor 4)
- FRMD5 (FERM domain containing 5)
- ZNF250 (zinc finger protein 250)
- CLPP (caseinolytic mitochondrial matrix peptidase proteolytic subunit)
- ITPR1 (inositol 1,4,5-trisphosphate receptor type 1)
- CLDN7 (claudin 7)
- CAVIN1 (caveolae associated protein 1)
- EMSY (EMSY transcriptional repressor, BRCA2 interacting)
- CRELD2 (CRELD disulfide isomerase 2)
- KCNQ5 (potassium voltage-gated channel subfamily Q member 5)
- DUS2 (dihydrouridine synthase 2)
- TCHP (trichoplein keratin filament binding)
- LTB4R (leukotriene B4 receptor)
- N4BP2L2 (NEDD4 binding protein 2 like 2)
- CEP44 (centrosomal protein 44)
- CTSD (cathepsin D)
- ZNF605 (zinc finger protein 605)
- GALNT8 (polypeptide N-acetylgalactosaminyltransferase 8)
- ESYT1 (extended synaptotagmin 1)
- ISG15 (ISG15 ubiquitin like modifier)
- ELK3 (ETS transcription factor ELK3)
